CPC015 NPC 24H-dibenzyline-10.0
Homo sapiens, Enrichr library LINCS L1000 Chem Pert

Set type: genes differentially expressed after treatment with a drug or compound
Resource: https://clue.io/

Up-regulated or higher (53):
DLGAP4, COPZ1, RRP8, PMAIP1, GUF1, BNC2, CACNG4, CYP2W1, STK10, ATOSB, WASHC3, SYNGR3, POP4, ERC2, ACTG1, ADAM17, TMEM258, EFNB2, CLCNKB, GRWD1, SMC1A, CDHR1, ITSN1, ENSA, CRIM1,
MVB12B, CYP51A1, ACO2, ERLIN1, DNAJB2, BAG1, HUS1, ANKRA2, BTBD2, CLU, ASRGL1, CPN2, GYS1, APOE, SHTN1, DDR2, ABHD2, ATRAID, ACAA2, RBM15B, BMP15, MIA2, C1orf35, CEP68, GNG5,
PTK2B, COL19A1, SLC5A6

Down-regulated or lower (24):
CDC45, HLA-B, ADAM20, HFE, DBH, CRYZ, CD164, VPS26C, ADGRB1, BAHD1, DLGAP1, CUL9, HTR2C, ALDH4A1, BCL10, AICDA, DNAH9, COCH, BCKDK, GORASP2, APOOL, GM2A, CDC42BPA, BLCAP
